Organism: Homo sapiens
Source: Enrichr library LINCS L1000 Chem Pert
Set type: genes differentially expressed after treatment with a drug or compound
Resource: https://clue.io/

Up-regulated or higher (20):
AAGAB CCND2 DTNA GRK6 HAVCR1 IGFALS INF2 ITM2B JAG2 KAT7 KIF18B MTA1 NPRL3 NRG1 PATJ PRY RELB SFRP1 SOS2 SPICE1

Down-regulated or lower (9):
APOC4, ASGR2, CDH4, CIB2, CNOT6, COL11A2, ERLIN1, FAM163A, WDR26

Gene list: CPC009 PC3 24H-BRD-K55216615-10.0
